# BRD-K99749624_linifanib_MCF7_3_h_3.33_um

Organism: Homo sapiens
Source: Harmonizome dataset LINCS L1000 CMAP Signatures of Differentially Expressed Genes for Small Molecules
Set type: small molecule perturbation
Association: gene-small molecule associations by differential expression of gene following small molecule perturbation
Measurement: gene expression by L1000 assay

Increased expression (30):
SLC4A4, ADAM28, MSMB, TUBA1A, TOB1, DHRS9, ID1, CBR3, NEDD4L, ACSL3, SCG5, TTC39A, FN1, IGKV4-1, EGFR, CYP4B1, IGKV1-5, TMC5, 1060P11.3, MLLT11, ATP1A2, ADO, TUBB2A, TSC22D1, SHROOM2,
SORL1, SPINK1, F3, SEMA6A, CDKN1C

Decreased expression (33):
ANKRD36B, BCL11A, CAV1, CCN2, DHRS2, DKK1, DSP, EMX2, FAM3C, GLDC, GOLGA8A, GUSBP3, JADE2, KRT6B, MAN1A1, MET, MMP7, NELL2, NRCAM, PCP4, PERP, PLS3, RFX5, RGS4, RND3,
SCML1, SFRP1, SNAP25, SPP1, STK26, SYT1, TES, TPD52L1
